Organism: Homo sapiens
Source: Harmonizome dataset LINCS L1000 CMAP Signatures of Differentially Expressed Genes for Small Molecules
Set type: small molecule perturbation
Association: gene-small molecule associations by differential expression of gene following small molecule perturbation
Measurement: gene expression by L1000 assay

Increased expression (54):
- FOSB (FosB proto-oncogene, AP-1 transcription factor subunit)
- DDX3Y (DEAD-box helicase 3 Y-linked)
- PPP1R15A (protein phosphatase 1 regulatory subunit 15A)
- HSPA6 (heat shock protein family A (Hsp70) member 6)
- FOSL1 (FOS like 1, AP-1 transcription factor subunit)
- TXNRD1 (thioredoxin reductase 1)
- NR0B1 (nuclear receptor subfamily 0 group B member 1)
- G6PD (glucose-6-phosphate dehydrogenase)
- EGR2 (early growth response 2)
- HMOX1 (heme oxygenase 1)
- UGDH (UDP-glucose 6-dehydrogenase)
- STC2 (stanniocalcin 2)
- ME1 (malic enzyme 1)
- HSPH1 (heat shock protein family H (Hsp110) member 1)
- 1060P11.3
- SFN (stratifin)
- AKR1C2 (aldo-keto reductase family 1 member C2)
- KYNU (kynureninase)
- HSPA1A (heat shock protein family A (Hsp70) member 1A)
- AKR1C3 (aldo-keto reductase family 1 member C3)
- AKR1B10 (aldo-keto reductase family 1 member B10)
- HPGD (15-hydroxyprostaglandin dehydrogenase)
- RPS4Y1 (ribosomal protein S4 Y-linked 1)
- CXCL8 (C-X-C motif chemokine ligand 8)
- FTH1 (ferritin heavy chain 1)
- WNT5A (Wnt family member 5A)
- EGR1 (early growth response 1)
- AMDHD2 (amidohydrolase domain containing 2)
- SERPINH1 (serpin family H member 1)
- NR4A1 (nuclear receptor subfamily 4 group A member 1)
- EGR3 (early growth response 3)
- SLC7A11 (solute carrier family 7 member 11)
- GCLM (glutamate-cysteine ligase modifier subunit)
- SQSTM1 (sequestosome 1)
- NQO1 (NAD(P)H quinone dehydrogenase 1)
- DUSP2 (dual specificity phosphatase 2)
- GRIA2 (glutamate ionotropic receptor AMPA type subunit 2)
- CYP1B1 (cytochrome P450 family 1 subfamily B member 1)
- NR4A3 (nuclear receptor subfamily 4 group A member 3)
- KRT6A (keratin 6A)
- PIR (pirin)
- BAG3 (BAG cochaperone 3)
- ST3GAL5 (ST3 beta-galactoside alpha-2,3-sialyltransferase 5)
- FLNA (filamin A)
- PITRM1 (pitrilysin metallopeptidase 1)
- ASNS (asparagine synthetase (glutamine-hydrolyzing))
- KDM5D (lysine demethylase 5D)
- AKR1C1 (aldo-keto reductase family 1 member C1)
- GCLC (glutamate-cysteine ligase catalytic subunit)
- IGKC (immunoglobulin kappa constant)
- UCHL1 (ubiquitin C-terminal hydrolase L1)
- ATF3 (activating transcription factor 3)
- PENK (proenkephalin)
- DNAJB1 (DnaJ heat shock protein family (Hsp40) member B1)

Decreased expression (46):
- ADD3 (adducin 3)
- ADIRF (adipogenesis regulatory factor)
- ALB (albumin)
- BICC1 (BicC family RNA binding protein 1)
- C3 (complement C3)
- C6orf62 (chromosome 6 open reading frame 62)
- C7 (complement C7)
- CAST (calpastatin)
- CD24 (CD24 molecule)
- CES2 (carboxylesterase 2)
- CHGB (chromogranin B)
- CP (ceruloplasmin)
- CPA3 (carboxypeptidase A3)
- CPE (carboxypeptidase E)
- CRABP1 (cellular retinoic acid binding protein 1)
- DEPP1 (DEPP autophagy regulator 1)
- EFEMP1 (EGF-like fibulin extracellular matrix protein 1)
- FSTL1 (follistatin like 1)
- HEY1 (hes related family bHLH transcription factor with YRPW motif 1)
- IFITM1 (interferon induced transmembrane protein 1)
- IGFBP7 (insulin like growth factor binding protein 7)
- IRS2 (insulin receptor substrate 2)
- KRT23 (keratin 23)
- LITAF (lipopolysaccharide induced TNF factor)
- MGP (matrix Gla protein)
- MMD (monocyte to macrophage differentiation associated)
- NEDD9 (neural precursor cell expressed, developmentally down-regulated 9)
- NFATC3 (nuclear factor of activated T cells 3)
- NFIB (nuclear factor I B)
- NNMT (nicotinamide N-methyltransferase)
- NR2F2 (nuclear receptor subfamily 2 group F member 2)
- PAPSS2 (3'-phosphoadenosine 5'-phosphosulfate synthase 2)
- PEG10 (paternally expressed 10)
- PLPP1 (phospholipid phosphatase 1)
- PTCH1 (patched 1)
- PTGIS (prostaglandin I2 synthase)
- PXDN (peroxidasin)
- RAB11FIP1 (RAB11 family interacting protein 1)
- RARRES1 (retinoic acid receptor responder 1)
- RGS5 (regulator of G protein signaling 5)
- SDC2 (syndecan 2)
- SORL1 (sortilin related receptor 1)
- SST (somatostatin)
- TGFBR2 (transforming growth factor beta receptor 2)
- TRIM22 (tripartite motif containing 22)
- XPNPEP1 (X-prolyl aminopeptidase 1)

Set: BRD-K05331696_-666_HCC515_6.0_h_10.0_um
